Lipe KO mouse GSE1772 sample 528
Mus musculus, Enrichr library Gene Perturbations from GEO

Study: GSE1772
Set type: genes differentially expressed after knockdown, knockout, mutation or overexpression of the named gene
Resource: http://www.ncbi.nlm.nih.gov/geo/

Up-regulated or higher (209):
Pgk1, Ldha, Kcnj11, Uqcrq, Psmb6, Snrpb, Higd2a, Csde1, Pvalb, Myh4, Col1a2, Acadm, Arl2bp, Slc25a4, Pomp, Atp2a1, Myl1, Nek7, Psma2, Mgst3, Oaz2, Sptbn1, Rpl8, Phyh, Rps15a,
Gas5, Itm2a, Cbfb, Ybx1, Ndufs3, Serpina3n, Ptp4a2, Ndufb6, Slc25a20, Ndufv2, Psmb2, Sucla2, Nnt, Rnft1, Gpam, Casq1, Phb1, Fmod, Aldh1a1, Ndufa2, Sdhd, Memo1, Sec61g, Rpl22l1, Mfn1,
Dbp, Rtn4, Mrpl30, U90926, Ech1, Ndufab1, Nr4a1, Selenot, Capza2, St3gal6, Acsl1, Dffa, Fh1, Ppia, Dnajb5, Fkbp3, Uqcr10, Uqcrc2, Ndufs1, Col1a1, Uqcrb, Zfand5, Ldhb, Hmgn1, Tpi1,
Acaa2, Pdha1, Nr1d1, Eci1, 2310061I04Rik, Cyfip2, Cited2, Ccng1, Myoz1, Lgals1, Srpra, Chpt1, Sar1b, Suclg1, Ndufc1, Epn2, Twf2, Tef, Cox6c, Cox6a2, Sgk1, H19, Ppp3r1, Atp5mj, Ube2b,
Pgm2, Paip2, Tnnc1, Tmod3, Ly6a, Mrps14, Hba-a1, Dcn, Ca2, Nhp2, Cox7b, Aldoa, Cd24a, Retreg1, Gng5, Cisd1, Slc25a25, Bnip3, Chchd10, Arl6ip5, Atp5pf, Ndufs5, Hadhb, Tnni1, Sft2d1,
Sparc, Fabp3, Atp5mk, Ndufb2, Oaz1-ps, Mxd4, Eno3, Hspa5, Rps2, Ndufb3, Nrep, Mir686, Ramp1, Tob1, Mrpl18, Anapc5, Nedd1, Gm14326, Ndufa6, Zfp36l1, Rpl34, Lsm14b, Idh2, Tmem119, Tnnc2,
Psma3, Atp5f1e, Ubl5, Tpm3, Zbtb35, Phkg1, Anapc11, Hsdl2, Dbi, Fscn1, Slco3a1, Actn3, Plpp1, Reep5, Aco2, Mrps33, Alad, Vbp1, Pfkm, Gm10221, B2m, Cyc1, Mpc2, Rab18, Gnas,
Aqp1, Tmsb4x, Tpm2, Hadh, Septin7, Acta1, Pdk4, Pptc7, Selenof, Rps7, Rpl21, Psmc6, Suclg2, Cox7c, Hnrnpl, Fxyd1, Rtn2, Rpl41, Uqcrc1, Mdh2, Gapdh, Timm44, Inppl1, Vamp5, Lpl,
Wdfy2, Gaa, Hbb-b1, H3c14, Ndufs2, Art1, Glo1, Med1, Myh1

Down-regulated or lower (391):
2900097C17RIK, Abcb4, Abcc9, Abcf1, Abhd16a, Actc1, Actg2, Adcy2, Adipoq, Agrp, Ahcy, Aifm1, Aimp1, Ak1, Akt2, Alas1, Amot, Ampd3, Ank3, Ankrd2, Anxa11, Anxa6, Aox1, App, Arpc4,
Atl2, Atp1a2, Atp2a2, Atp5f1c, Atp5k-ps1, Atp6v0b, Atp6v0c, Atp6v1g1, Aup1, Azin1, Bag2, Bag3, BC004004, BC094435, Bhlhe40, Btf3, Bzw2, Camk2b, Capns1, Cav3, Cct4, Cct7, Cct8, Cd164, Cd63,
Cd74, Cdh13, Cdv3, Cebpa, Cfd, Chchd3, Chchd7, Chtop, Clip1, Clptm1, Cltc, Cnbp, Cnot1, Cog6, Copa, Copb2, Coq10a, Coq9, Cox7a2, Cox7a2l, Cox8b, Cryab, Csnk1g2, Csrp3, Ctnnb1,
Ctps1, Ctsd, Ctsl, Cyp2e1, Dag1, Dazap2, Dctn1, Dctn3, Dmpk, Dnaaf10, Dnajc8, Dnttip2, Dvl1, Dynll2, Eef1a1, Eef1a2, Eef2, Egln1, Eid1, Eif1, Eif2b4, Eif2b5, Eif3c, Emg1, Epc1,
Eprs1, Erdr1x, Etf1, F2r, Fam98a, Fasn, Fbln2, Fem1a, Fkbp1a, Fkbp4, Fkbp5, Flii, Flot1, Fmc1, Fth1, Ftl1-ps2, Fzd9, G0s2, Gabarap, Galnt2, Gbe1, Gbf1, Gcsh, Gdpd3, Git1,
Glrx3, Gm10845, Gm11353, Gm11847, Gm15772, GM19558, GM20341, Gnpat, Golga3, Golga4, Gpc1, Gpi1, Gpx3, Gpx4, Gsk3a, Gsn, Gstk1, Gyg1, Gys1, H2ac6, H2af-ps2, H3f3a, H3f3b, Hba-a2, Hbs1l,
Hdgf, Hk1, Hk2, Hrc, Hsp90ab1, Hspa1a, Hspa1b, Hspa1l, Hspa8, Hspa9, Hspb2, Hspb8, Hsph1, Iars1, Ifitm3, Ifrd1, Ilrun, Inmt, Ivns1abp, Jund, Jup, Kdelr1, Kdg4, Kif1c, Laptm4a,
Ldb3, Lipe, Lmna, Lmo7, LOC674800, Lpin1, Lrrc58, Man2c1, Map1lc3a, Map1lc3b, Map2k3, Marchf5, Mast2, Mcrip1, Med24, Med27, Mfge8, Mgp, Mid1ip1, Mknk2, Pfn2, Mrpl23, Mrps34, Msn, Msrb1,
Myf6, Myh14, Myl12a, Myl12b, Myl3, Mylpf, Myom1, Myom2, Napa, Ncor2, Ndrg2, Ndufa13, Ndufa9, Ndufb11, Ndufb5, Ndufb7, Ndufb8, Ndufv3, Nfe2l1, Nfix, Nfkbib, Nisch, Nop10, Nrap, Nrdc,
Nucleolin, Nudt4, Ocel1, Ogdh, Otud4, Pabpc4, Pam, Park7, Pcbp1, Pcdhga10, Pdcd5, Pde4dip, Pde8a, Phb2, Pla2g12a, Plec, Plp2, Pnrc2, Polb, Polr2l, Ppp1r3c, Ppp2r1a, Ppp2r5a, Prdx6, Prepl,
Prkaca, Prkar1a, Prnp, Prpf8, Psma4, Psmb5, Psmc1, Psmc2, Psmc3, Psmd4, Psmd6, Psmd7, Ptms, Ptov1, Pum2, Pus1, Qki, Qng1, Rab11fip5, Rab7, Rac1, Ralbp1, Rap1gds1, Rbm38, Rbm42,
Rbm4b, Rcan1, Rela, Rex1bd, Rhoq, Rhou, Rnasek, Rnaset2a, Rnf10, Rnf167, Rnpepl1, Rock2, Rpl10, Rpl13, Rpl19, Rpl27a, Rpl28, Rpl3, Rpl36, Rpl37, Rpl37a, Rpl7a, Rplp0, Rplp1, Rps10,
Rps11, Rps17, Rps18-ps6, Rps19, Rps26, Rps6ka2, Rrad, Rrp1, Rtraf, Ryr1, S100a6, Samm50, Sar1a, Saraf, Scd1, Scx, Sdc4, Sdhc, Sec16a, Serping1, Sgcg, Six1, Ski, Skp1, Slc25a36,
Slc2a4, Slc44a2, Slc66a2, Slco5a1, Slmap, Snta1, Sod1, Sorbs1, Sox18, Spag7, Sqstm1, Add1, Srp68, St3gal5, Stk40, Stmp1, Strap, Sun1, Sun2, Supt5, Surf4, Svil, Syngr2, Sypl1, Taf10,
Tango2, Tcea3, Tcf12, Tesk1, Timm23, Tm9sf2, Tmed4, Tmem109, Tmem131, Tmem230, Tmem38b, Tmem70, Tnnt1, Tom1, Tomm7, Tradd, Trim28, Trp53inp2, Tsc22d1, Tuba1c, Uba2, Ubac1, Ubap1, Ubap2, Ubb,
Ubc, Ube2d3, Ube2l3, Usf2, Uso1, Vcp, Washc3, Wbp1l, Wdr1, Wfs1, Xirp1, Xpr1, Yap1, Ybx3, Ywhaz, Zfp703
